Gene set: Mir-141 Il-13-Induced Mucus Production GSE164015 1
Species: Homo sapiens
Database: Enrichr library RNAseq Automatic GEO Signatures Human
Study: GSE164015
Set type: genes differentially expressed between conditions of a GEO RNA-seq study

Up-regulated or higher (250):
MSH5-SAPCD1, RPL7P1, ARID3A, SEC16B, SDC3, FBXO32, FMNL3, CTD-2349B8.1, CPB1, CTD-2192J16.20, TMEM200B, GJA9, SLC25A48, PCDH17, RIT1, HS3ST1, SFT2D3, KCNIP2, ALDH3B2, C10orf105, CD1C, LGALS7B, SLITRK2, CXCR1, LRAT,
LMAN2L, ADAMTS15, AMY1A, PELI1, SLC17A8, MYL9, RPL23AP66, DLX6, ENHO, NFATC2, PPM1N, INSIG1, NSDHL, KYAT1, PCDHA1, LMO7DN, NABP1, RNF122, C1QL3, PRR14, C1QTNF3, FGF8, GTF2IRD1P1, SCUBE1, CTD-2587H24.1,
HMBOX1, B3GAT2, HCG4P5, OR7E126P, GSTT2B, SLC25A1, DPP6, MAMDC4, AC138645.2, LYPD4, AC055733.1, ZBTB20, CD180, BAP1, RP11-350G24.2, POC5, PAX1, SUSD2, ANKRD19P, NMD3, SLC60A2P1, RAPGEF4, RBM14, RP11-1023L17.2, DHCR24,
ELOVL5, ENPP1, DPPA4, SCGN, LDLRAD2, ZWILCH, GTF2IP1, TRIB3, NPFF, RP11-628J14.1, RECQL4, KRTAP3-1, PTGIR, PRG2, EBAG9P1, FARSB, RP11-354K4.1, CLDN11, RP11-179A10.2, SUPT7L, CORT, RP11-1094M14.7, RP11-325O24.5, FAAHP1, TMPRSS12,
RP11-20O24.4, SYT14, CD1A, CD1E, ZNF280B, HYAL3, ATG4B, PLD5, TMC3, PPP4R1L, EME1, ANKHD1-EIF4EBP3, RP4-740C4.5, GNAQ, EEF1DP3, PXYLP1, GJD2, CD1B, PSG2, AACSP1, GP1BB, GDA, NUTM2E, CDH26, H2BC21,
BMF, RPSAP69, DENND1B, HTATSF1P1, GRP, MVD, SLC19A1, RP11-93O17.2, RP5-928E24.4, PLD4, TSHR, RPS3AP46, KEL, RASA4, RGPD1, IL18BP, CTD-2192J16.22, RP11-359M6.2, KAT7, IL5, DMPK, AC008074.1, SMTN, GPRC5B, SIX3,
CTD-2062F14.2, RASL11B, ATG7, DNAJB5P1, PLGLB2, RP11-154D6.2, CCNA2, CACFD1, HPCA, HMGN1P14, INSYN2A, PIGM, DEPP1, INAFM1, PRCP, GBP1P1, HNRNPL, SMIM10L2A, SCYL3, PDGFRL, NCF1B, PRKAB2, CTAGE8, PLAG1, CMTM7,
TUBB2B, BACH2, FZD9, MMP12, ABC7-42418200C9.1, HEYL, CLDN14, NUDT10, IL21R, PDGFA, NREP, ADM5, CALCA, HYCC2, CCL17, IL2RA, POLG, AC006011.4, RP11-709A23.2, VIL1, HAPSTR1, BRICD5, KLHL34, CPN2, CAPN12,
CISH, FUT1, DCP1A, RPA1, IGF2, NELL1, RALYL, PADI3, AC009060.2, NSMF, GPR61, SLIT1, TMOD1, AC004386.4, EYA1, GRHL3, MPI, POC1B-GALNT4, SAMD11, H2AC19, MYLIP, RNF139, SPOCK1, ELOA2, SPRN,
LYPD1, MTA2, REEP1, LOXL4, CELF4, IQGAP3, LRRC37A, PTDSS1, NUDT17, RP11-290O12.1, RPL12P38, GABBR2, FAM107A, PPP1R14A, IL4, RADIL, MMP24, RP11-324H7.1, KIF28P, SALL4, AMOT, RP11-484L7.1, PCDH9, CRYGS, EYA3

Down-regulated or lower (250):
PXDC1, IQUB, PKD1P5, PPFIA1, FOXC1, SKAP1, GOLGB1, SBDSP1, GAPDHS, CITED4, GOLGA8A, KIF2A, ERICH5, CHIC2, CCDC126, ZNRF2P2, CTF1, SPIN2A, UPF2, NME9, RP11-553D4.2, RP3-369A17.6, SPTLC1, PGM5P2, CYP1B1,
CD8B, AC002310.13, RP11-22B23.1, MTCYBP3, HERC5, RP11-323I15.2, AC234582.1, RP11-288E14.2, CDC42BPB, POTEJ, URI1, PMS2P3, POM121, HCG4P7, RWDD4P2, GOLGA1, CCDC7, CENPB, FAM184A, RAET1K, AKR1B10, PHF10, CCDC171, H3C4, ARHGAP20,
CCDC13, RP11-274B21.1, RP11-674E16.1, MEIS3P2, MRPS31P4, COMMD3-BMI1, ANKRD18A, ZNF138, RGPD8, BRD1, RP11-231E6.3, RP11-863K10.4, KMT2B, STX16-NPEPL1, RP11-1035H13.3, HLA-F, AHI1, CCL15-CCL14, IDNK, TSLIG2, SLC11A1, AC003006.7, TMEM150B, PIBF1, CLEC19A,
FAM107B, FAM47E-STBD1, ZKSCAN8, PUM3, FCHO2, RP11-903H12.5, AC090286.2, RP11-32B5.1, ZFP91-CNTF, RIMS1, RP5-837O21.2, DNAI7, HTN3, LMNTD1, TCEA1P2, RPL10P1, NPHP3-ACAD11, RP11-544M22.13, SP140L, IFIT3, RELL1, TEC, CCDC39, DRC1, RP11-98J23.1,
FER1L6, ERICH2, OR13D3P, BEND7, SLC26A7, HGD, IFT74, VEGFB, RRAGB, CFAP58, CEP290, RP11-977G19.10, DYRK3, FSTL4, EPB41, RP11-474C8.5, MYB, CWF19L2, USH1C, LCA5L, RP11-691N7.6, DYDC1, DNAJC25-GNG10, H3C12, PAMR1,
TRMT61B, CCDC82, RALGPS2, MTSS2, DYNLT4, STAM, DRC2, SPAST, C10orf53, TOP1, SEPTIN10, ZNF625-ZNF20, TMIGD3, SMG6, H3P6, CEACAM5, RIPK1, LSM14B, PARD3B, HSFY2, RP11-87C12.2, RP11-1074O12.1, ABC13-47656900H15.1, CCDC89, THAP12,
TXNRD1, SPIRE1, GLDN, PAXBP1, RP11-624D20.1, CFAP210, OR5BA1P, ANKRD18B, AC005041.11, CDYL, FAM81B, ZMYND15, NUS1P2, DDX11L9, TRAPPC10, SAMD15, CTC-487M23.8, INO80, CHRM3, FAM3C2P, ANKRD18CP, LONRF3, FASLG, CDK11A, IFT54,
RP11-717K11.2, GOLGA4, ACBD6, TCN1, NPIPB3, RPS10-NUDT3, TMPPE, CTD-2528L19.4, SFRP2, PSG1, NYAP1, RASSF8, MAP4, CCDC160, ANGPTL3, SLC25A24, ANKAR, REXO1, RHOQP1, OR7E100P, KIFAP3, RP11-62H7.2, CCDC121, ZBED8L, KAT5,
OR7E13P, TRGC2, MYBL1, AC069513.1, SERPINA6, KIZ, HMGB1P5, BTBD6, RFC1, DCDC2B, HOXB3, FAM169A, HMGXB3, CRCP, CBX5P1, CTB-75G16.1, RP11-27I1.4, FNBP1L, GRIPAP1, HSP90AB3P, DEFB109A, MAP3K4, FAM86EP, CTD-2116N17.1, HOXB2,
BZW1P2, SMN2, CH17-296N19.1, RP11-475E11.9, SRBD1, HOXB6, SPATA7, CYP20A1, DIAPH2, CDKN1C, TRMT11, MUC13, MBOAT1, H1-4, PRP4K, FAHD1, CENPC, LY75-CD302, RBM24, UBE2M, KRR1P1, RIOK3, PMS2P7, H2BP1, KRT78
